Gene list: GSE134029 3 V 0 CISPLATIN HUMAN
Species: Homo sapiens
Database: Enrichr library RummaGEO DrugPerturbations 2025
Study: GSE134029
Set type: genes differentially expressed after treatment with a drug or compound
Resource: https://rummageo.com/

Up-regulated or higher (754):
AAR2, ABCF1, ABHD17A, ABL1, ACBD5, ACD, ACIN1, ACKR4, ACOT11, ACSM6, ADI1, ADIRF, ADPGK, AGER, AIRIM, AK1, AKIRIN1, AKR1A1, ALG6, AMOTL2, ANKLE2, ANKRD55, ANKRD9, APEX2, ARHGEF1,
ARHGEF40, ARL4D, ARMC1, ARPC5L, ARRDC2, ASB6, ASCL2, ASDURF, ASPNAT, ATAD2, ATRIP, AUNIP, AURKAIP1, BAG5, BARD1, BCAS2, BDH1, BLM, BLOC1S6, BRCA1, BRCA2, BRD2, BRD3, BRD3OS, BRD7,
BRF2, BRI3BP, BRIP1, BRIX1, BRMS1L, BUD13, C12orf43, C19orf25, C19orf47, C1orf35, C2CD2L, C5orf24, C8orf82, C9orf78, CACUL1, CACYBP, CAMLG, CARHSP1, CASP2, CASP8AP2, CBX2, CCDC102A, CCDC127, CCDC137, CCDC14,
CCDC142, CCDC77, CCN5, CCNA2, CCND3, CCNE2, CCP110, CCR1, CD34, CDC25A, CDC6, CDCA4, CDCA5, CDCA7, CDK1, CDK11B, CDT1, CEBPZ, CENPQ, CENPU, CEP120, CEP152, CEP19, CEP250, CEP72,
CEP78, CHAF1A, CHAF1B, CHDH, CHEK1, CHERP, CHKA, CHMP1B, CHMP4B, CIAO1, CIAO3, CIAPIN1, CLSPN, CNOT9, COA7, COG8, COIL, COPRS, COPS3, CREM, CSKMT, CSNK1D, CSNK1E, CTNNAL1, CTNS,
CWC15, CYB561, CYP3A5, DALRD3, DAXX, DBR1, DCLRE1B, DCTN5, DDX11, DDX19A, DDX24, DDX46, DDX51, DDX54, DDX56, DEK, DGAT2, DGCR8, DHFR, DHX34, DIXDC1, DNA2, DNAJB1, DNAJC17, DNAJC30,
DNAJC5, DNAJC8, DNAJC9, DNTTIP2, DONSON, DPF1, DPM2, DSEL, DSN1, DTL, DUS1L, DUSP16, DUSP3, DUT, DYNLL2, DZIP1, E2F1, E2F6, E2F8, EEF1D, EFHD2, EFNA3, EFTUD2, EHD1, EI24,
EIF1AX, EIF2B1, ELAC2, ELF3, ELF4, EMILIN3, EMP2, ENO2, ENOSF1, ESCO2, ESS2, EXO1, EXOSC2, EXOSC6, EXOSC9, EZH2, FAAP24, FAM111A, FAM161A, FAM186A, FAM222B, FAM32A, FAM43A, FANCB, FANCE,
FASN, FASTKD4, FBXO22, FBXO41, FBXO45, FBXO5, FBXW2, FEN1, FIGNL1, FKBP4, FLT4, FNBP4, FOSL2, FOXA3, FOXC1, FOXH1, FRAT1, FSBP, FTL, FTSJ3, FUS, FYB2, GABARAP, GABARAPL1, GABRB3,
GAMT, GAN, GCLM, GDF11, GEMIN4, GEMIN6, GGA2, GID8, GINS1, GINS2, GINS3, GINS4, GJD3, GK5, GMNN, GNA11, GNL1, GNL3, GOLGA8A, GOSR1, GPANK1, GPAT4, GPATCH11, GPATCH4, GPN2,
GPR141, GPR4, GRIN3B, GRK6, GRWD1, GTF3C4, GTPBP1, GTPBP3, GTPBP8, HAGHL, HARS1, HAUS1, HAUS5, HAUS6, HAUS8, HAX1, HELLS, HEYL, HIF1AN, HILPDA, HIVEP2, HMGB1, HMGB3, HMGXB4, HMOX1,
HNRNPUL2, HOGA1, HOXA3, HOXC6, HPS4, HSD17B7, HYCC1, IBA57, ICMT, IER5, IFFO1, IGFLR1, INSIG1, INTS13, INTS7, IPO9, IRF3, IRF9, IRGQ, ISG20L2, IST1, ITFG2, ITGB7, ITIH2, ITPRIP,
IZUMO3, JADE1, JPT2, JUN, KANK2, KAT2A, KBTBD8, KCNK15, KCNQ4, KCTD12, KDM2B, KDSR, KHNYN, KHSRP, KIAA1586, KIFBP, KLC3, KLF5, KLHL23, KLHL42, KNOP1, KPNA2, KPNA6, KRI1, KRT6A,
L2HGDH, LETM1, LIMD2, LRIF1, LRIG1, LRP3, LRRC47, LRRC58, LSM11, LSM8, LSMEM2, LY6G5B, LYAR, MAD2L2, MAP2K7, MAPK1IP1L, MAPKBP1, MARVELD3, MASTL, MBD4, MCM10, MCM3, MCM4, MCM5, MCM7,
MCM8, MDM2, MED17, MED4, MESD, MFAP4, MICA, MIDN, MIS12, MIS18A, MIURF, MLLT11, MLXIPL, MMS22L, MOGAT1, MON1A, MPP2, MRGBP, MRNIP, MRPL10, MRPL57, MRTO4, MSH6, MSL1, MTCH1,
MTF2, MTSS2, MVK, MXD3, MYBL2, NAA80, NANP, NAP1L4, NASP, NCAPH2, NCBP3, NDC1, NDUFS8, NECTIN4, NEDD1, NEFH, NETO2, NFATC2IP, NFKB2, NFKBIA, NFKBIB, NFRKB, NGRN, NHERF1, NKTR,
NLRP10, NOC2L, NOM1, NOP9, NOTO, NPIPA2, NPRL2, NR1I3, NR4A2, NR4A3, NRGN, NRIP3, NSMF, NT5C3B, NT5DC2, NUDC, NUDT17, NUDT4, NUDT5, NUMBL, NUP50, NUP58, NUP62, NUP85, NUSAP1,
OAS3, OFD1, ORAI2, ORC6, P2RX3, PA2G4, PAF1, PAGR1, PANK2, PAQR4, PARP2, PCLAF, PDE4DIP, PEG10, PES1, PET117, PEX26, PGRMC2, PHAX, PI4K2A, PIERCE1, PIGL, PIK3R3, PIP4P1, PITX1,
PKLR, PLCG1, PLEKHA3, PLEKHG3, PLEKHM2, PLEKHO1, PLIN2, PLK3, PLLP, PM20D2, PML, PNKP, PNPLA2, PNRC2, POLA2, POLD2, POLD3, POLDIP2, POLE3, POLH, POLK, POLR1A, POLR1B, POLR1G, POLR2D,
PPIF, PPIH, PPIL2, PPM1G, PPP1CC, PPP1R18, PPP1R8, PPP4R3A, PPY, PQBP1, PRMT2IP, PROSER2, PRPF19, PRPF4, PRRG1, PRRG4, PRSS35, PSMC3IP, PSMG1, PTGR3, PTP4A1, PUS3, PVR, RAB23, RAB29,
RABL6, RAD18, RAD51, RAD51AP1, RAD51C, RAD51D, RAD54B, RANBP1, RBBP6, RBFA, RBM17, RBX1, REL, RELL1, RELT, REPS1, RETREG2, RFC2, RFC3, RFC5, RFLNB, RFWD3, RGS2, RHOV, RIN1,
RIPPLY3, RNF114, RNF168, RNF40, RNF7, RNF8, RNPEPL1, RNPS1, RPL7L1, RPP14, RPP25, RPUSD3, RPUSD4, RRAD, RRM1, RRM2, RRM2B, RRP1B, RRP7A, RRP8, RTKN, RTL10, RTN4, RUNDC1, RUSC1,
SACK1H, SAFB2, SAMD1, SAP18, SAPCD2, SAV1, SBDS, SCAMP4, SCO1, SCRIB, SELENOK, SERTAD1, SF3A1, SF3A3, SF3B3, SFXN1, SGSM3, SHCBP1, SHMT1, SHOX2, SHPK, SHROOM1, SKA1, SLA2, SLBP,
SLC16A1, SLC16A3, SLC19A1, SLC20A1, SLC22A23, SLC25A18, SLC25A37, SLC25A4, SLC2A4RG, SLC35B4, SLC35E3, SLC35E4, SLC38A1, SLC41A1, SLC6A8, SLC7A7, SMAD9, SMC1A, SMC3, SMG9, SMIM12, SMIM36, SMNDC1, SND1, SNRNP25,
SNRNP48, SNX12, SNX33, SOAT2, SOD2, SOX4, SPC24, SPG7, SQSTM1, SRRD, SRRT, SRSF11, SS18L2, SSU72, STARD3, STK11, STMN1, SULT1A3, SULT4A1, SUPT7L, SURF6, SUZ12, SV2A, SYNGR2, SYS1,
SYT10, SYTL4, TACC1, TAF11, TAF5, TARDBP, TAS2R30, TATDN2, TBX20, TBXA2R, TCAF1, TCEAL1, TCF19, TCHH, TCOF1, TEDC1, TEX15, TFAM, THOP1, TIFA, TIMELESS, TLE3, TMC6, TMED8, TMED9,
TMEM120B, TMEM170A, TMEM192, TMEM237, TMEM97, TMEM98, TNFAIP8, TNFRSF10B, TNPO2, TNRC6A, TNS1, TOP3A, TOPBP1, TOPORS, TOR1AIP1, TOR1AIP2, TPM3, TPRA1, TRAF5, TRAF7, TRAPPC4, TRIM11, TRIM35, TRIM56, TRNP1,
TSEN34, TSPYL2, TSPYL4, TTF1, TTLL4, TUBA1C, TUBA4A, TUBB, TUBB2A, TUBB4B, TXNRD1, TYSND1, TYW2, UAP1, UBAP2L, UBE2G2, UBE2Q1, UBE2T, UBR7, UCHL5, UHMK1, UHRF1, UMPS, UNC93B1, UPF1,
UQCC3, USP1, USP18, USP36, USPL1, UXT, VAMP3, VCP, VDR, VEZF1, VHL, VPS37B, VRK1, VWC2, WBP11, WDR33, WDR55, WDR76, WDR82, WEE1, WHAMM, WTAP, XPC, XRCC2, YDJC,
YEATS4, YTHDF1, ZBED1, ZBTB43, ZBTB44, ZBTB45, ZC2HC1C, ZDHHC7, ZFYVE19, ZGRF1, ZKSCAN5, ZNF10, ZNF106, ZNF114, ZNF180, ZNF266, ZNF326, ZNF329, ZNF346, ZNF367, ZNF431, ZNF439, ZNF442, ZNF551, ZNF665,
ZNF737, ZNF785, ZWILCH, ZWINT

Down-regulated or lower (1216):
AAK1, AARD, AARS1, ABCA3, ABCA5, ABCB1, ABCC4, ABCD2, ACAD11, ACAP2, ACBD6, ACP6, ACSL3, ACTR2, ACTR3, ADAM10, ADAM19, ADAM21, ADAM22, ADAM9, ADAMTS1, ADAMTS3, ADAMTS5, ADCK1, ADGRB3,
ADGRF5, ADGRG6, ADGRL2, ADGRV1, AFDN, AFG2A, AGA, AGAP1, AGAP4, AGBL5, AGL, AGTPBP1, AHCYL1, AHNAK, AIFM1, AIG1, AK1, AK5, AKAP13, AKAP6, AKR1B10, AKT3, AKTIP, ALCAM, ALDH1L2,
ALDH6A1, ALPK1, ANAPC16, ANK2, ANKHD1, ANKRD1, ANKRD11, ANKRD31, ANKRD37, ANKRD44, ANKRD7, ANKS1A, ANO10, ANO3, ANP32A, ANP32B, AP2A2, AP2B1, AP4E1, APBA2, APBB2, APEH, APLP2, APMAP, APP,
APRT, AQR, ARB2A, ARFGEF1, ARG2, ARHGAP10, ARHGAP28, ARHGAP31, ARHGAP35, ARHGAP5, ARL15, ARL3, ARL4A, ARMC9, ARMCX3, ARRDC3, ARSA, ARSK, ASAP1, ASCC1, ASH1L, ASNS, ASPH, ASPM, ASTN2,
ATE1, ATF5, ATF6, ATG7, ATP11B, ATP11C, ATP1B1, ATP2B1, ATP2B4, ATP5F1E, ATP5ME, ATP5MJ, ATP5PB, ATP5PD, ATP6AP2, ATP6V1C2, ATP6V1E2, ATP6V1H, ATP7A, ATP8B4, ATP9A, ATP9B, ATRN, ATRX, ATXN10,
ATXN2, ATXN7L1, AUTS2, AVEN, BAALC, BABAM2, BACE2, BAZ2B, BBX, BCAS3, BCAT1, BEND6, BEX2, BICC1, BLCAP, BMERB1, BMP1, BMP7, BMPR2, BRD4, BSG, BTBD9, BUB1, C11orf65, C16orf96,
C19orf38, C1GALT1C1, C5, CABIN1, CACNA2D1, CADM2, CADPS2, CALCRL, CALD1, CALR, CALU, CAMK1D, CAMK4, CAMKMT, CANX, CAPZB, CARMIL1, CARS1, CASK, CAVIN2, CBFA2T3, CCDC110, CCDC112, CCDC138, CCDC146,
CCDC148, CCDC171, CCDC18, CCDC191, CCDC47, CCDC50, CCDC7, CCDC80, CCDC90B, CCDC91, CCDC92, CCNB1, CCND2, CCPG1, CCSER2, CCT5, CCT6B, CD164, CD36, CD46, CD63, CDC27, CDC42BPA, CDC42BPB, CDC50A,
CDC50B, CDC73, CDCA2, CDH2, CDK14, CDK19, CDK5RAP2, CDK8, CDKAL1, CENPE, CENPF, CEP112, CEP63, CEP70, CEP83, CFAP300, CFAP53, CFAP73, CFDP1, CFH, CHCHD3, CHCHD6, CHD1L, CHFR, CHID1,
CHMP2A, CHN1, CHST11, CHURC1, CIRBP, CKAP5, CLCN5, CLDN1, CLEC16A, CLIC4, CLINT1, CLPB, CLSTN1, CLTC, CLU, CLVS1, CLYBL, CMIP, CMSS1, CNKSR3, CNTLN, CNTN4, COG6, COL11A1, COL12A1,
COL23A1, COL5A2, COPA, COPB1, COPB2, COPG2, COPZ1, COX16, COX6C, COX7A2, COX7C, CPE, CPQ, CPT1A, CRIM1, CRISPLD1, CSGALNACT1, CSPG4, CSRNP3, CSTA, CTNNA1, CTSA, CTTNBP2NL, CTXN2, CUBN,
CUX1, CWC27, CXCL1, CYFIP1, CYFIP2, CYP21A2, CYP51A1, DAAM1, DAG1, DARS1, DAZAP1, DBI, DCDC1, DCDC2, DDIT3, DDR2, DDX10, DDX56, DDX60, DECR1, DENND1A, DGCR2, DHDDS, DHRS7, DHRSX,
DHTKD1, DHX36, DIAPH2, DIP2C, DIS3L2, DKK1, DLG1, DLGAP5, DMAC2L, DMD, DMXL1, DNAI7, DNAJC1, DNAJC10, DNAJC13, DNAJC15, DNAJC3, DNASE2, DNHD1, DNMT3A, DOCK1, DOCK9, DOK6, DPH5, DPYD,
DPYS, DPYSL2, DSE, DSG2, DTD1, DTNA, DTNBP1, DUSP6, DYM, DYNC1H1, DYNC2H1, DYRK4, DZIP3, ECE1, ECPAS, EFNB2, EGR1, EHBP1, EHBP1L1, EIF1, EIF2B3, EIF3A, EIF3C, EIF3E, EIF4G3,
EIF5B, ELAPOR2, ELOVL2, EMB, EMC1, EML4, EMP1, ENAH, ENDOV, ENOX2, ENY2, EPB41, EPB41L1, EPB41L2, EPCAM, EPHA5, EPHA7, EPRS1, ERAP2, ERBB3, ERBIN, ERC1, ERC2, ERGIC1, ERGIC2,
ERGIC3, ERI1, ERICH3, ERMARD, ERO1B, ERP29, ERP44, ETFA, ETV6, EVI5, EXOC4, EXOC6, EXT2, EXTL2, EYA4, EZR, FAF1, FAM171A1, FAM171B, FAM193A, FAM227B, FAM3C, FAM9C, FAT1, FBN1,
FBN2, FBXL17, FCRLB, FER, FGF13, FGFBP3, FGGY, FHIT, FIG4, FILIP1, FKBP14, FKTN, FLNA, FLNB, FLRT3, FMNL2, FNBP1, FNDC3B, FOLH1, FOXN3, FPGT-TNNI3K, FRMD3, FRY, FTO, FUNDC1,
FUT8, FYN, FZD2, G2E3, GADD45A, GALC, GALNT1, GALNT15, GALNT2, GANAB, GARS1, GART, GAS2L3, GATAD2B, GBA1, GCN1, GFM1, GFPT1, GGACT, GJA1, GKAP1, GLB1, GLG1, GMDS, GNAQ,
GNB1L, GNG7, GNS, GOLGA4, GOLGB1, GOLIM4, GOLM2, GOLT1A, GPATCH8, GPC3, GPHN, GRB10, GRN, GSG1, GSK3B, GSTZ1, GTF2F2, GTF2H3, GTF3C3, GULP1, GXYLT1, H1-0, H1-2, H2AC11, H2AC12,
H2AC4, H2AC6, H3-3B, H6PD, HADHA, HAPLN1, HDAC2, HDAC4, HDDC2, HDLBP, HEATR1, HECW2, HERC2, HHAT, HIBCH, HIC1, HIGD1A, HIPK2, HLA-C, HLCS, HLTF, HMGA2, HMMR, HNRNPC, HNRNPD,
HNRNPH3, HNRNPK, HNRNPR, HNRNPU, HOMER2, HOOK2, HOOK3, HOXB5, HOXB8, HOXC4, HS2ST1, HSD17B12, HSP90AB1, HSP90B1, HSPA13, HSPA5, HSPA9, HSPD1, HUWE1, HYAL2, HYOU1, IAH1, IARS1, ID3, IFIT1,
IFITM10, IFNAR1, IFT74, IFT88, IFTAP, IGF2BP2, IGF2R, IGFBP3, IGSF3, IL10RB, IL13RA1, IL1RAP, IL27RA, IL6ST, ILF3, IMMP2L, IMMT, INPP4B, INSR, INTS2, IQGAP1, IRF2BP2, ISL1, ITFG1, ITGA6,
ITGA7, ITGAV, ITGB1, ITGB5, ITPR1, ITPR2, ITSN1, JAK1, KAT6B, KAZALD1, KCMF1, KCNJ2, KDM4B, KDM5B, KHDRBS1, KIAA0319L, KIAA0586, KIDINS220, KIF13A, KIF14, KIF16B, KIF4A, KLHL29, KRCC1, KTN1,
LAMA2, LAMB1, LAMC1, LAMP1, LAMP2, LARS1, LDHB, LDLRAD2, LDLRAD3, LIMS1, LIN7A, LINGO2, LMAN1, LMNB2, LMO7, LNX1, LONP1, LOXL2, LPAR1, LPP, LRBA, LRIG2, LRP6, LRPAP1, LRPPRC,
LRRC1, LRRIQ1, LRRN3, LRRTM4, LTBP1, LTBP3, MAGT1, MAN1A2, MAN2A1, MAN2B2, MANBA, MAP1B, MAP2K5, MAP2K6, MAP4, MAPKAP1, MAPT, MARCHF6, MARCKS, MARS1, MBOAT2, MCF2L2, MCTP1, MCTS1, MED12L,
MED13L, MEF2C, MEGF8, MEIS2, MERTK, MEST, METAP2, METTL15, MGMT, MIA3, MIB1, MICU1, MIPEP, MIPOL1, MLLT10, MMAB, MMP1, MMP10, MMP16, MMP3, MNAT1, MOB3B, MPG, MPZ, MPZL1,
MRPL1, MRPL33, MRPL51, MSI2, MSN, MSRA, MSRB3, MTIF2, MTOR, MTREX, MTTP, MUC15, MYCBP2, MYH10, MYH9, MYL12A, MYL12B, MYO18A, MYO1B, MYO1D, MYO5A, MYO6, MYO9A, MYOF, MYRIP,
NAA35, NAA60, NAALADL2, NABP1, NACA, NAGA, NAIF1, NBAS, NBDY, NBEA, NCAM2, NCOA1, NCOA3, NCOR1, NCOR2, NDC80, NDUFAF2, NDUFAF3, NDUFS4, NEBL, NECAP2, NEDD4, NEK1, NEK11, NEMF,
NEO1, NF2, NFAT5, NFE2L1, NFIA, NFIB, NFIX, NHLRC2, NIBAN1, NIFK, NIPBL, NIT2, NKX6-2, NLGN1, NME7, NOMO1, NOMO2, NOMO3, NOP58, NOS1AP, NPM1, NR2F1, NR2F2, NREP, NRG1,
NRIP2, NRP2, NSD1, NSF, NT5C2, NT5DC1, NUBPL, NUCB1, NUCB2, NUCKS1, NUP210L, OAZ1, ODAD4, OLFM3, OMA1, ONECUT2, OR10K2, OS9, OSBPL3, OSBPL6, OSBPL9, OSTM1, OTUD7A, OXCT1, OXTR,
P3H2, P3H4, P4HA1, P4HA2, PACC1, PARD3, PARD3B, PARN, PARP4, PARVA, PATJ, PBXIP1, PCCA, PCDH1, PCDH15, PCDH7, PCDH9, PCDHAC2, PCDHB11, PCDHB16, PCM1, PCMT1, PCNX1, PCYOX1, PDCD6IP,
PDE4B, PDE4D, PDE8B, PDHA1, PDIA3, PDIA4, PDIA6, PDSS2, PEAK1, PET100, PFDN4, PGAP1, PGK1, PGPEP1L, PHF14, PHF20, PHKB, PHKG1, PHLDA1, PIGK, PIGN, PIGT, PIK3CA, PITPNC1, PKP4,
PLA2G3, PLCH1, PLEKHM3, PLOD1, PLOD2, PLTP, PMEPA1, PMS2, POC1B, POFUT1, POGLUT3, POLK, POLR3GL, POMP, POSTN, POTEF, POTEM, POU2F1, PPA2, PPARA, PPCS, PPFIBP1, PPHLN1, PPM1H, PPM1L,
PPP1R12A, PPP1R12B, PPP1R1A, PPP1R9A, PPP2R5E, PPP3CA, PRCP, PREPL, PRKCE, PRKCSH, PRKD1, PRKDC, PRPF8, PRR11, PRSS16, PSD3, PSMA4, PSMA7, PSMD1, PSPC1, PTCH1, PTK2, PTPN14, PTPRC, PTPRF,
PTPRG, PTPRK, PTTG1, QKI, QSOX1, QTGAL, R3HDM2, RAB10, RAB31, RAB3B, RAB3GAP2, RAB40A, RABGAP1L, RAD21, RAD50, RAD54L, RALA, RALGPS1, RANBP2, RASAL2, RBFOX3, RBIS, RBM3, RBM8A, RBMS3,
RCN1, RDH10, RDH11, RERE, RFTN1, RGS20, RHOBTB3, RIMS2, RIMS3, RMDN2, RNF103-CHMP3, RNF145, RNF150, RNF181, RNF213, RNGTT, ROBO1, ROBO2, ROCK1, ROCK2, RPL17-C18orf32, RPL21, RPL22, RPL23, RPL23A,
RPL35A, RPL36AL, RPL4, RPL5, RPL6, RPN1, RPN2, RPS25, RPS26, RPS6KA2, RPTOR, RRBP1, RSF1, RSPH3, RSRC1, RSU1, RUVBL1, RXYLT1, SATL1, SBF2, SCAPER, SCARB1, SCD, SCFD1, SCFD2,
SCGB1D1, SCLT1, SCN1A, SCN2A, SCN3A, SCN9A, SCRN3, SCYL1, SCYL2, SDAD1, SDCCAG8, SEC11C, SEC31A, SEC63, SECISBP2, SEL1L, SEL1L3, SELENOF, SELENOH, SEMA3A, SEMA3C, SEMA3D, SEMA3E, SEMA4F, SEMA6D,
SENP7, SEPHS1, SERF2, SERINC1, SERPINB9, SERPINE1, SETD6, SEZ6L2, SFPQ, SFTPA2, SFTPD, SGCG, SGO2, SH3BGRL, SH3GLB1, SH3KBP1, SH3PXD2A, SH3RF3, SHC4, SHF, SIAE, SIL1, SIM1, SIPA1L1, SIRT5,
SIX1, SKAP1, SLC23A1, SLC25A13, SLC25A21, SLC25A26, SLC30A9, SLC38A2, SLC39A10, SLC39A11, SLC39A8, SLC44A1, SLC49A3, SLC4A7, SLC7A2, SLC9A2, SLC9A9, SLF1, SLIT2, SMAP1, SMARCA1, SMARCA5, SMARCC1, SMARCE1, SMDT1,
SMIM14, SMIM7, SMYD3, SND1, SNRNP200, SNRPD2, SNRPE, SNRPG, SNRPN, SNX14, SNX24, SNX3, SOS1, SP140, SPAG6, SPAG9, SPATA17, SPATA6, SPATS2, SPCS3, SPIRE1, SPOCK2, SPPL2A, SPRY1, SPRY2,
SPTBN1, SRGAP1, SRGAP2B, SRGAP2C, SRP14, SRPK2, SRPRA, SRSF3, SRSF5, SSB, SSBP1, SSR1, SSX2IP, ST13, STAU2, STIM1, STK24, STK39, STRBP, STS, STT3A, STX8, SUB1, SUCLG2, SUPT3H,
SWT1, SYNCRIP, SYNGAP1, SYNPO2, SYT14, TAC4, TAGLN, TANC1, TANGO6, TAOK3, TARS1, TAX1BP1, TBC1D22A, TBC1D32, TBC1D5, TBCA, TBCD, TBL1X, TBX2, TCEA1, TCEAL4, TCF12, TCF7L2, TECPR2, TENM3,
TEX22, TEX9, TGIF1, TGOLN2, THOC2, THOC7, THSD7A, TIMM8B, TIMM9, TIMMDC1, TIPRL, TJP1, TKT, TLCD2, TLE4, TLN1, TLN2, TM9SF2, TM9SF4, TMA7, TMBIM4, TMCC1, TMCO1, TMED7, TMEFF2,
TMEM131, TMEM156, TMEM200B, TMEM87B, TMEM8B, TMLHE, TMPRSS4, TMSB10, TMSB4X, TMX3, TNFRSF11B, TNFRSF19, TNFSF10, TNIK, TOM1L2, TOP1, TOP2A, TOX, TPR, TRA2A, TRA2B, TRAPPC3L, TRAPPC9, TRIM2, TRIM44,
TRIM7, TRIP12, TRPC4, TRPM2, TRPM7, TSLIG1, TTC17, TTC21B, TTC28, TTC3, TTC39B, TTC7B, TUSC3, TYW1, UACA, UBE2D2, UBE2E1, UBE2E2, UBR2, UEVLD, UFM1, UGGT1, UGGT2, ULK4, UNC5B,
URB1, USO1, USP14, USP34, USP40, USP53, USP7, USP9X, UTRN, UXS1, VAV2, VCL, VDAC2, VGLL3, VIM, VPS13C, VPS13D, VPS41, VPS50, VPS53, VPS8, VTI1A, VWA8, WARS1, WDR11,
WDR41, WDR7, WDR70, WNK1, WWC1, WWC2, WWC3, WWP2, WWTR1, XRCC4, XRCC6, XXYLT1, YARS1, YME1L1, YWHAE, YWHAZ, ZBTB20, ZC3H15, ZC3H6, ZC3H7A, ZCRB1, ZCWPW2, ZDHHC14, ZDHHC15, ZEB1,
ZFAND3, ZFHX3, ZFP36L1, ZFR, ZMAT1, ZMAT3, ZMYND8, ZNF217, ZNF311, ZNF33B, ZNF605, ZNF609, ZNF638, ZNF804A, ZNG1E, ZRANB3
